Organism: Homo sapiens
Source: Harmonizome dataset Tahoe Therapeutics Tahoe 100M Perturbation Atlas
Set type: drug perturbation
Association: gene-drug perturbation associations by differential expression of gene following drug perturbation
Measurement: gene expression by RNA-seq

Increased expression (100):
GAPDH, PLOD2, STC1, HSP90AB1, ERRFI1, HSP90B1, DCBLD2, CD44, CXCL8, MT2A, SERPINE1, GBE1, SLC2A3, ITGA2, PABPC1, CDCP1, GRAMD1B, IGFBP3, KPNA4, CD55, ELL2, SLC4A7, ITGA3, RPS6, AKAP12,
ATP2B1, TM4SF1, HIF1A, EIF1, MT1E, LDHA, HSPD1, SLC25A37, PHLDA1, UACA, RND3, RPLP1, LOC112694756, RPL7, HSPA8, PDIA3, MAP4K4, NAMPT, NPM1, ADM, WWTR1, ERO1A, JAG1, RNF24, BHLHE40,
NUMB, HSP90AA1, CRIM1, RPS20, GPC5, NGLY1, RASSF8, MINDY2, RPLP0, GOLGA4, ESYT2, SNAP25, ANGPTL4, EPAS1, GPRC5A, P4HA1, NPTN, ARFGEF3, PKM, TAC4, TTC3, PHIP, KMT2E, CLEC1B, DUSP6,
TPR, DTNA, TBX3, WDFY1, BIRC3, CAMSAP2, TOP2A, CCND1, VAPA, SHC4, VEGFC, KYNU, LRRFIP1, SIPA1L1, CTSB, KIAA1217, ZNF654, STAT3, LMAN1, GRID1, BZW1, ZNF331, BACE2, SEPTIN10, RPL39

Decreased expression (100):
KCNMA1, CDH13, COL5A1, TMSB10, FN1, COL6A1, MYO10, IGF2, ASPH, COL6A2, MAML3, COL7A1, COL6A3, DST, EXT1, APBB2, NAV1, TENM2, FMN1, ACTG1, IGF1R, PTMA, NALF1, COL1A1, PLEC,
EGR1, TANC2, AFF3, FLNA, ATXN1, DIAPH2, CALD1, TAS2R14, VCL, ANKRD11, GRB10, SIPA1L3, LPP, ANKRD12, POTEF, PRSS23, KIAA1549L, RAI14, CUX1, RAD51B, SPARC, SOX5, TPM1, SDK1, PRKCA,
ITPR2, RUNX1, IMMP2L, PTPRG, BCAT1, CALM1, GLIS3, RPTOR, TGFBI, MYH9, ITPR1, ZFAND3, UBE2E2, TNS1, RBMS3, ENO2, CCDC91, HNRNPA2B1, LIMCH1, FNDC3B, NUCKS1, RRBP1, PCBP3, SLC16A3, SUPT3H,
SBF2, BRIP1, DDX5, CALR, MMP14, PLEKHA5, HSPA5, LMNA, TNNC1, ZBTB20, MYL12A, MPRIP, TRPS1, ANTXR1, IGFBP4, NCOR2, VMP1, ADAMTS6, P4HB, NAALADL2, ATG7, GSE1, ARHGAP22, ERC1, CDK14

Gene list: Lenalidomide (hemihydrate)_HOP62
Lenalidomide (hemihydrate) perturbation in HOP62 cell line (Tahoe Therapeutics)
